Organism: Mus musculus
Source: Enrichr library TF Perturbations Followed by Expression
Set type: genes differentially expressed after knockdown, knockout, mutation or overexpression of the named gene
Resource: http://www.ncbi.nlm.nih.gov/geo/

Up-regulated or higher (430):
Abracl, Acta1, Actn4, Adnp, ADSS, Ahcy, Ajuba, Aldoa, Alyref, Anapc2, Anp32a, Ap2m1, Ap3s1, Apex1, Arhgdia, Arl1, Arl3, Arl6ip1, Armcx2, Arpc4, Atad3a, Atf1, Atp1b3, Atp5f1d, Atp5mf,
Atp5pd, Atp5pf, Banf1, Basp1, Bcat1, Bccip, Bcl7c, Bex2, Bnip3, Bsg, Bud31, C1qbp, Calr, Capns1, Carm1, Cbfb, Cct5, Cct7, Cd24a, Cdc123, Cdc34, Cdca7, Cdh2, Cenpc1, Cfl2,
Chchd1, Chmp4b, Chmp5, Chtop, Cks2, Clint1, Clns1a, Clptm1l, Clta, Cltc, Cnbp, Cnih1, Cnn2, Cnn3, Cnot9, Coa3, Col18a1, Cop1, Copa, Cops3, Cox4i1, Cox5a, Cox6a1, Cox7c, Cox8a,
Coxfa4, Crabp1, Csde1, Cse1l, Csnk2b, Cst3, Cstf3, Ctbp1, Ctbp2, Ctsl, Cyb5a, Cyc1, Cyfip1, Dcaf13, Dctn3, Ddah2, Ddb1, Ddost, Ddx50, Dnaja1, Dnajc7, Dnajc8, Dnmt1, Dnpep, Dpf2,
Dusp6, Dynll1, Eef1d, Eef1e1, Ehmt2, Ei24, Eif1, Eif2b5, Eif3b, Eif3f, Eif3i, Eif3k, Eif4a3, Eif4b, Eif6, Elob, Emb, Ero1a, Evl, F2r, Fau, Fbl, Fkbp9, Fn1, G3bp1,
Gabarap, Galk1, Gars1, Gas5, Get3, Glyr1, Gmnn, Gnb1, Gnb2, Gng5, Gnl3, Golga7, Gpc3, Gps1, Gpx3, Grb10, Grpel1, Gstm5, Gstp1, H1f0, H2az2, H3f3a, Hacd1, Hax1, Hdac1,
Hdgf, Higd2a, Hint1, Hk2, Hmgb1, Hmgcs1, Hnrnpa1, Hnrnpc, Hnrnpd, Hnrnpdl, Hnrnph1, Hnrnph2, Hnrnpk, Hnrnpm, Hnrnpr, Hnrnpul1, Hsd17b12, Hspe1, Hyal2, Id1, Ier2, Ifitm2, Igfbp2, Igfbp4, Ilf2,
Ilk, Impdh2, Ipo11, Irx3, Itm2c, Ivns1abp, Jund, Kif22, Klhl9, Kpna2, Lamp1, Laptm4a, Laptm4b, Larp1, Lbr, Limd2, Lin28a, Llgl1, Lmnb1, Lpcat1, Lrrc58, Lsm3, Lsm4, Marcksl1, Mat2a,
Matr3, Mcm4, Mcm5, Mdk, Med23, Melk, Mesd, Mest, Mettl9, Mki67, Mlec, Mlf2, Mmd, Mogat2, Morf4l2, Mrpl23, Mrps18a, Mrps21, Mrto4, Msantd4, Mtap, Mtm1, Myl7, Naca, Naf1,
Nap1l1, Nap1l4, Nars1, Ncbp1, Ndn, Drg1, Ndufa1, Ndufa3, Ndufa7, Ndufb7, Ndufb8, Ndufc1, Ndufc2, Ndufv2, Nelfa, Noc2l, Nono, Nop10, Nop56, Npc2, Sf1, Nrep, Nt5dc2, Nudc, Nudt21,
Nup153, Nup160, Nup62, Nutf2, Nxt1, Oaz1, Ociad1, Odc1, Pcbp4, Pcnp, Pdia3, Peg3, Pet100, Pex7, Pfkl, Pfn1, Pgd, Pgls, Pgrmc1, Phc2, Phf23, Phf5a, Picalm, Pigq, Pip4p2,
Pkm, Poldip3, Polr2d, Polr2h, Polr2k, Polr2l, Polr2m, Ppm1g, Ppp1cc, Ppp2ca, Ppp2r1a, Ppp4c, Ppp4r3a, Prelid1, Prpf8, Prpsap1, Psat1, Psma2, Psma3, Psmb3, Psmb6, Psmb7, Psmc4, Psmc5, Psmd14,
Psmd2, Psmd8, Psmg1, Ptges3, Ptprf, Ptrh2, Pttg1, Puf60, Qdpr, Rab7, Rbm3, Rcn2, Rfc5, Rfwd3, Rhoa, Rhob, Rnf141, Rnf149, Rnf44, Rnf7, Rnps1, Romo1, Rpa1, Rpl19, Rpl22l1,
Rpl24, Rpl34, Rpl36, Rpl36a, Rpl36al, Rpl37a, Rpl39, Rpl7a, Rpl7l1, Rpn1, Rps12, Rps13, Rps24, RPS4XP3, Rrm2, Rrs1, Rsl1d1, Sap30, Sar1b, Sec13, Sec61b, Selenot, Selenow, Sem1, Senp3, Sfrp2,
Sgta, Sinhcaf, Skp1, Slbp, Slc16a1, Slc16a3, Slc25a39, Slc2a1, Slc2a3, Slc3a2, Slc4a7, Smc2, Snord47, Snrnp40, Snrnp70, Snrpc, Snrpd1, Snrpd2, Snrpd3, Snrpe, Snrpg, Snu13, Acat2, Spcs2, Spcs3,
Srsf4, Srsf6, Srsf9, Ssbp1, Ssna1, Ssr1, Ssrp1, St13, Stt3b, Sumo1, Taf10, Tbrg1, Tceal9, Tecr, Tenm3, Timm10, Timm13, Timm23, Tipin, Tkt, Tm9sf2, Tmco1, Tmed2, Tmem132a, Tmsb10,
Tmx1, Tnnc1, Tomm20, Tomm5, Topbp1, Tpi1, Trim28, Trpc4ap, Tsen34, Tspan13, Tuba1a, Txnl4a, Uba2, Ube2c, Ube2g1, Ube2n, Ube2s, Ubr5, Uhrf1, Usp39, Vdac3, Wtap, Xpnpep1, Xpo1, Rad51,
Yaf2, Ybx3, Zfp36l1, Zmynd19

Down-regulated or lower (105):
- Acta2 (actin alpha 2, smooth muscle, aorta)
- Actb (actin, beta)
- Actg1 (actin, gamma, cytoplasmic 1)
- Afp (alpha fetoprotein)
- Apoe (apolipoprotein E)
- Atp5mc3 (ATP synthase membrane subunit c locus 3)
- Bex3 (brain expressed X-linked 3)
- Bud23 (BUD23, rRNA methyltransferase and ribosome maturation factor)
- Cct2 (chaperonin containing TCP1 subunit 2)
- Cct3 (chaperonin containing TCP1 subunit 3)
- Cct8 (chaperonin containing TCP1 subunit 8)
- Cdk2ap1 (cyclin dependent kinase 2 associated protein 1)
- Chchd2 (coiled-coil-helix-coiled-coil-helix domain containing 2)
- Dbi (diazepam binding inhibitor)
- Dctn2 (dynactin 2)
- Ddx3x (DEAD box helicase 3, X-linked)
- Eef1a1 (eukaryotic translation elongation factor 1 alpha 1)
- Eef1g (eukaryotic translation elongation factor 1 gamma)
- Eef2 (eukaryotic translation elongation factor 2)
- Gapdh (glyceraldehyde-3-phosphate dehydrogenase)
- Gcsh (glycine cleavage system protein H (aminomethyl carrier))
- Hmga2 (high mobility group AT-hook 2)
- Hmgb3 (high mobility group box 3)
- Hmgn1 (high mobility group nucleosomal binding domain 1)
- Hsp90aa1 (heat shock protein 90, alpha (cytosolic), class A member 1)
- Hsp90ab1 (heat shock protein 90 alpha (cytosolic), class B member 1)
- Hspa8 (heat shock protein family A (Hsp70) member 8)
- Mad2l1 (MAD2 mitotic arrest deficient-like 1)
- Magoh (mago homolog, exon junction complex core component)
- Mif (macrophage migration inhibitory factor (glycosylation-inhibiting factor))
- Mrpl32 (mitochondrial ribosomal protein L32)
- Mtch1 (mitochondrial carrier 1)
- Ndufs2 (NADH:ubiquinone oxidoreductase core subunit S2)
- Npm1 (nucleophosmin 1)
- Nsfl1c (NSFL1 (p97) cofactor (p47))
- Nup107 (nucleoporin 107)
- Pabpc1 (poly(A) binding protein, cytoplasmic 1)
- Parp1 (poly (ADP-ribose) polymerase family, member 1)
- Pcna (proliferating cell nuclear antigen)
- Pgam1 (phosphoglycerate mutase 1)
- Phb2 (prohibitin 2)
- Rbp4 (retinol binding protein 4, plasma)
- Ppp1ca (protein phosphatase 1 catalytic subunit alpha)
- Prim2 (DNA primase, p58 subunit)
- Psma4 (proteasome subunit alpha 4)
- Ptma (prothymosin alpha)
- Rack1 (receptor for activated C kinase 1)
- Ran (RAN, member RAS oncogene family)
- Rpl10 (ribosomal protein L10)
- Rpl11 (ribosomal protein L11)
- Rpl13a (ribosomal protein L13A)
- Rpl15 (ribosomal protein L15)
- Rpl21 (ribosomal protein L21)
- Rpl22 (ribosomal protein L22)
- Rpl23 (ribosomal protein L23)
- Rpl23a (ribosomal protein L23A)
- Rpl26 (ribosomal protein L26)
- Rpl27a (ribosomal protein L27A)
- Rpl28 (ribosomal protein L28)
- Rpl3 (ribosomal protein L3)
- Rpl35 (ribosomal protein L35)
- Rpl35a (ribosomal protein L35A)
- Rpl38 (ribosomal protein L38)
- Rpl4 (ribosomal protein L4)
- Rpl6 (ribosomal protein L6)
- Rpl7 (ribosomal protein L7)
- Rpl8 (ribosomal protein L8)
- Rplp0 (ribosomal protein lateral stalk subunit P0)
- Rplp1 (ribosomal protein lateral stalk subunit P1)
- Rps10 (ribosomal protein S10)
- Rps11 (ribosomal protein S11)
- Rps17 (ribosomal protein S17)
- Rps18 (ribosomal protein S18)
- Rps2 (ribosomal protein S2)
- Rps21 (ribosomal protein S21)
- Rps23 (ribosomal protein S23)
- Rps25 (ribosomal protein S25)
- Rps26 (ribosomal protein S26)
- Rps29 (ribosomal protein S29)
- Rps4x (ribosomal protein S4, X-linked)
- Rps5 (ribosomal protein S5)
- Rps7 (ribosomal protein S7)
- Selenof (selenoprotein F)
- Septin9 (septin 9)
- Set (SET nuclear proto-oncogene)
- Slc25a3 (solute carrier family 25 (mitochondrial carrier, phosphate carrier), member 3)
- Slc38a1 (solute carrier family 38, member 1)
- Snrnp27 (small nuclear ribonucleoprotein 27 (U4/U6.U5))
- Sox11 (SRY (sex determining region Y)-box 11)
- Srsf5 (serine and arginine-rich splicing factor 5)
- Sulf2 (sulfatase 2)
- Tdg (thymine DNA glycosylase)
- Tma7 (translational machinery associated 7)
- Tpm4 (tropomyosin 4)
- Tpt1 (tumor protein, translationally-controlled 1)
- Ttr (transthyretin)
- Tuba1b (tubulin, alpha 1B)
- Twist1 (twist basic helix-loop-helix transcription factor 1)
- Uba52 (ubiquitin A-52 residue ribosomal protein fusion product 1)
- Usp10 (ubiquitin specific peptidase 10)
- Usp5 (ubiquitin specific peptidase 5 (isopeptidase T))
- Vdac2 (voltage-dependent anion channel 2)
- Vim (vimentin)
- Xist (inactive X specific transcripts)
- Ywhae (tyrosine 3-monooxygenase/tryptophan 5-monooxygenase activation protein, epsilon polypeptide)

Gene set: ADNP DEFICIENCY MOUSE GSE4068 CREEDSID GENE 718
Study: GSE4068
